Gene list: Atazanavir (sulfate)_NCI-H2122
Species: Homo sapiens
Database: Harmonizome dataset Tahoe Therapeutics Tahoe 100M Perturbation Atlas
Description: Atazanavir (sulfate) perturbation in NCI-H2122 cell line (Tahoe Therapeutics)
Set type: drug perturbation
Association: gene-drug perturbation associations by differential expression of gene following drug perturbation
Measurement: gene expression by RNA-seq

Increased expression (100):
HSP90B1 GAPDH TRIO KTN1 P4HB RPS12 RPLP1 NPSR1 GPC6 RORA DSTN RPL12 FNDC3A RPS6 ZNF292 PTK2 CXCL8 PABPC1 AP3B1 EIF1 RERE RPL23 HNRNPC ZFAND3 BRAF
CD109 SETD5 GOLGA4 N4BP2L2 RPS27A NBAS IGFBP3 JAK1 GDA ACTG1 PRRC2C FTL NCAM1 RPL11 YWHAE DDX1 GNAS NUP58 RTN3 NAP1L1 S100A6 B2M CCDC47 RTN4 CANX
WAC EFNA5 NEDD4L PCBP2 RSRC2 GFPT1 PPIG LRCH1 CLTC IRS2 TPT1 DCAF6 RBM39 NPM1 TMC5 PTMA ARFGEF2 DDX5 MAP2K1 MKLN1 HSPA5 EIF3H ATP13A3 SRSF11 HNRNPA2B1
ACACA CCDC88A MSI2 FAM193A AHI1 RBFOX2 KMT2E DIDO1 MATR3 NFIB DCBLD2 INTS6 RBCK1 RLF RPRD2 APP FN1 NFAT5 NTN4 H1-0 PPFIBP1 HSP90AB1 SIPA1L3 PTBP3 JMY

Decreased expression (100):
ITGA2 MYO1E BACE2 LAMB3 SEMA3C LAMC2 CEACAM6 TXNRD1 PLAUR PHLDB2 VCL ANTXR2 TM4SF1 PITPNC1 KATNBL1 OSMR SVIL PDE4D TMCC3 NR3C1 KYNU LPP ATP2C2 MAST4 SAMD4A
ATOSA ERO1A BZW1 ABHD17C ZNF217 GPRC5A VCAN CEACAM5 AGAP1 F3 MACC1 CDCP1 RNF213 UBE2E2 OGA RAB11FIP1 CAPN2 BASP1 ANXA2 FOXP1 POTEF INHBA MYO5B ARHGAP5 KCNH8
RBM47 PRDM1 GLIS3 PERP BMAL2 IFI16 DLG1 IGF1R PRSS23 AK1 BCL2L1 S100A10 ZFAND6 CLDN4 FNIP1 CPEB4 IFIT3 YWHAZ MCL1 GRAMD2B IGF2 PTPN12 HECTD1 AKAP12 MYO5C
SACK1A TBC1D8 JUP CD55 EXOC4 RICTOR NPEPPS PPARD GSK3B GRAMD1B SOX4 PHIP ABCG1 TLK1 NBEA KDM6A ELF3 KRT17 AHNAK GCC2 DSPP SP100 PATJ FBXO11 CLIP1
